Organism: Mus musculus (genes given as human orthologs)
Source: Harmonizome dataset RummaGEO Gene Perturbation Signatures
Set type: gene perturbation
Association: gene-gene perturbation associations by differential expression of genes across RNA-seq samples from NCBI GEO
Measurement: gene expression by RNA-seq

Increased expression (1361):
STAT2, ANPEP, PARP9, PLEKHG1, CACYBP, TAPBPL, EMC7, CCNE1, GPR65, EPSTI1, CYCS, B2M, MRPL16, RFC5, NDUFAF4, ACSL1, MAP10, HEXA, FNDC3A, USB1, TIPARP, TMEM26, PSRC1, ANXA4, SEPTIN9,
MAP4K1, SIGLEC1, HSD17B10, GNA15, MOV10, DCP2, XKR6, P4HB, MLKL, SLC2A6, ODAD4, SSBP1, SOCS2, USP1, TMEM178A, SPCS1, GNB4, NEK6, ENG, ID3, EXOC3L4, IPMK, RASGRP1, MILR1, LMO4,
CSF1, TIMM29, SLAMF7, HNRNPAB, UNC13A, ACACA, GUSB, ESD, RCN1, RBPJ, PRNP, TAP2, CP, TMEM229B, GALNS, G6PC3, CD74, CCL22, ACTN1, RAB5IF, ST3GAL1, SDHB, AEN, RNF144B, AUH,
ADGRE1, CERS6, CHID1, TEX9, TSLIG3B, NDUFB6, MYOF, PPP1R15B, TENT5A, CSF1R, TNFSF10, INSL6, RILPL2, PLEKHF1, GPHN, ASS1, PNRC1, MCF2L, UBE2L6, PSMA5, SLC7A8, WDR41, YARS1, DPEP2, COXFA4L3,
ATP6V0E1, KLF9, FLRT2, ASCC3, SFT2D2, CYTH1, TOR3A, COX5A, FKBP2, SQOR, KCTD12, TAP1, GALNT10, SMPDL3B, GNB1, MAN2A1, SHC1, SMPDL3A, NADK, RFT1, PBXIP1, SLC7A1, CYRIA, ASB13, DCBLD2,
TMEM33, HSPA8, COX7C, INTS9, CRELD2, ARPC5, MGAM, MAB21L3, SERP1, MEFV, SLC25A12, SLIRP, PGAP2, IER3, GHITM, PPP1R21, LANCL3, CRYBG1, ELL2, NLRP1, SLC9A7, PSTPIP2, FN1, PTGER4, MLH1,
P2RX5, NFKBIE, PTGIR, GPC1, TOMM70, SLCO3A1, CD22, JAK2, SDCCAG8, GOLT1B, ATP5F1C, MEX3C, VAMP4, MSN, CYSLTR1, LCP2, OSGEP, SAMD1, FGL2, PARP14, TCEA1, FOXJ3, MRPS28, COLGALT1, LITAF,
RARS1, CCL2, KYNU, RAB10, PAPSS2, ABLIM1, AMDHD1, AHR, OLFM1, CLINT1, AXL, SCIMP, RHOQ, MTM1, TMEM106A, PARP12, ACP5, MGST1, TMEM50A, AK8, SSR3, SMAD6, TBC1D9, CYP4V2, IFI30,
CLEC5A, PLEKHA3, ADAR, BST2, DAXX, MB21D2, RAB14, RPN2, MARCO, IL11RA, CGAS, FOXN3, HSPA5, MYRF, BRCC3, LGALS8, PHOSPHO1, PIP5K1C, TTC9C, ID2, TUBB4B, GNG12, MCMDC2, CREG1, CD302,
CNDP2, EIF5A, PPP1R9A, ETV6, CD244, TBK1, MICOS10, COX8A, RNASEH2B, IGSF6, ABCD2, ZNF263, TNFRSF14, POU3F1, DBNL, SLC31A1, EMC4, AHCYL2, ITGB2, TNFRSF1B, IFIH1, AKAP13, DLD, DDOST, CDC42EP2,
NUP62, SRSF3, TOR1AIP2, TAGLN2, DNAJC2, PSMA3, GALM, PLEK, CRIPTO, PSMA7, PARVG, AQP9, ANXA3, FNDC7, CEP15, VCPKMT, CTSC, MGAT4B, APMAP, CSDE1, CCZ1, ATP10A, CLCN7, ZC3HAV1, CREG2,
COTL1, NDUFB1, RCC2, ARG2, CD300LB, HSP90B1, CD72, SOD2, IRF9, UQCRB, CGGBP1, LGALS9, BLVRB, PPAT, N4BP1, PHLPP1, TNFSF15, LMBRD2, RBL1, HSPH1, LAMP2, MRPL18, MFGE8, ATIC, SLC31A2,
IL15RA, SPINT2, RIOK3, IL13RA1, BIN2, FTH1, PLK3, ATP6V0D2, PLOD3, TPP1, PRPF38B, ICAM2, CALU, ATP2C1, TBC1D13, TANC2, RIPK2, FZD1, JCHAIN, EIF4E, PRR5L, THYN1, NDC1, PURB, ARL5C,
PRPF31, RB1, DNM1L, POMP, HSP90AB1, PEG10, CALHM6, WARS1, PELI1, RRS1, IKBKE, ITSN1, CCT3, TBXAS1, IRF1, KIF5C, CD38, CD86, TRPM2, SOAT1, NCK1, TNFRSF8, DTX3L, UGGT1, STARD13,
DNAJB6, MMP12, MRPL51, TGS1, RPN1, ELF4, JADE1, PRELID3B, PTPRO, IDNK, MARCHF1, SPPL2A, OSTM1, ILRUN, TEP1, SNU13, TXNRD1, PFKP, CISD1, TRIB1, JPT2, TMEM219, PDE7B, YBX1, MS4A7,
EDN1, WDR83OS, IFT57, CLTA, CSTB, CCDC86, CSF2RB, TMEM176B, ATAD1, SETDB2, RIN3, SHTN1, NCALD, IL13RA2, LPP, PON3, NUDT19, ADO, SYT7, PPP3R1, REEP3, LDHA, ADHFE1, CYBA, PTGR3,
STING1, CFLAR, TLR2, ATG5, UGCG, ST3GAL5, ATP5PF, ZNFX1, SGMS2, KLF7, IL2RG, SAMD9L, HIVEP1, OIT3, GNGT2, ZMYND15, SLC30A4, PSAP, EPAS1, BET1, SLC15A3, PPIB, CD40, VMP1, TICAM2,
KATNBL1, H3-3B, PSMA6, GSPT1, TLR4, HAL, KMT5A, RPS27L, NDUFS6, MAPKAPK2, HVCN1, LAMTOR5, CAPZA2, DNAJB11, RIC1, TTC39B, MTX2, PTGES, CD151, RESF1, ABR, MITD1, CTSH, CHMP4B, ATP2A2,
LPCAT2, AIF1, PHYH, C5orf15, SH3BGRL3, CD84, CIITA, CR1L, LPCAT1, RAC2, RTP4, SUMF1, RAB3IL1, AIM2, ENOPH1, MATK, NAA50, CTDNEP1, ZEB1, AGRN, SLC25A5, ABCC5, BCL2, RNF114, DENND1A,
ADAM9, SUMO2, MON1B, MAML2, LY9, ZYX, CNIH4, SET, ISOC1, SLC11A2, DDX24, PDE4B, PCYOX1, MRPL13, FAS, DNMT3A, TAPBP, TMTC4, CCDC71L, UBE2F, PSMB6, TMED3, HK2, TENT4A, NDUFS3,
APEX1, LRRC27, PTMA, PHLDA3, SPOP, MISP, RWDD1, SKIL, SLC25A22, CD52, ASB11, FXYD1, PICALM, NR1H3, ZNF609, TFPI2, TUBA1C, SSR1, HAT1, HERC6, ARL5A, COX5B, ZNRF2, PRKCD, SLA,
RTN3, SOWAHC, ATF4, DNAAF3, PRDM1, DDHD1, TMEM144, CLCN5, C19orf12, AK2, PSEN1, PTGER2, TMEM97, TMEM140, P2RY14, PCMTD1, TMBIM4, CSRNP1, JDP2, QDPR, TNF, GSAP, IL18BP, AREL1, MMP9,
THEMIS2, TMSB10, BCAR3, MKX, NPC2, INTS12, LCLAT1, IBTK, RBMS3, ARL6IP5, FYN, GCH1, BATF2, PSMB8, NUS1, DSE, SLC8A1, TXN, FABP4, SCPEP1, AP3S1, ACOT7, NUDCD2, MALT1, RRP8,
NRG1, TRIML2, ICAM1, ACSL5, HCLS1, SLC3A2, IRF2, CISD2, ZBTB1, YIPF6, TFEC, TARM1, MDH2, TENT5C, ARID5B, PCBP2, NUDT5, GDA, APOBEC3H, PCDHA6, STXBP1, SPCS2, FADS3, TBCA, PSMB10,
ABTB2, P4HA1, CBX5, RIGI, SLC4A7, CHCHD10, RMDN3, TRAFD1, PRCP, EIF2AK2, CEBPB, PARP11, PRDX2, CXCL16, DHX58, HLA-DOA, COMMD10, CALR, EPRS1, NAPEPLD, MTUS1, ABCD3, ATP6V1E1, CD164, LDLRAD3,
PDCD1LG2, STXBP3, CCDC122, LOX, EZR, TNFRSF10B, CD36, BAK1, ACADL, TENT2, CXCL9, SCLY, COX6A1, SNRPD1, C9orf72, P2RY6, LMAN2, PSMC3, ATP5MK, SOD3, TMEM50B, CCNH, STT3A, ITGB1, TMBIM6,
NFIL3, LRP11, PF4, PGAM1, XPO1, MPV17L2, B3GNT7, CLEC7A, PTPMT1, HMGB1, RELT, ATP5F1A, LEPROT, FDFT1, PHB1, AHCYL1, MRPL42, SPG11, RNASEH2A, MSR1, USP25, DKC1, MVD, PLPP1, DOCK4,
PTPN6, ATP5PD, PSMC5, ORAI2, ATF3, ENSA, SEC61G, HS2ST1, FAM241A, SUSD6, GANAB, TMEM132A, RAB19, BMI1, TMED10, MS4A4A, ZBTB5, SDF2L1, RBP4, NCF4, CNPY3, DUSP28, RNF149, MOB1B, RNFT1,
CPOX, ADCY2, COX7A2, GLIPR2, LBH, GMNN, NDUFS5, AK4, DENND11, CEBPA, BCAP29, PDIA3, KCNK6, RP2, PROCR, XAF1, ARHGDIB, CHMP2A, CTSS, BRWD1, RANBP1, MRC1, SELENOF, INKA2, PFN1,
TMA7, MARCKS, RAB32, PALD1, PRELP, DDIT3, UGDH, ATP5PO, GSDMD, HEY1, FUCA2, ATP5F1B, GPR84, SGK3, DIAPH2, LMAN1, KSR2, UBE2Q2, PARP10, ARRDC4, ST6GALNAC4, CYBB, P2RX4, TANK, CHCHD3,
MANEA, GLB1, RRAS2, PSME2, AKIRIN1, AGPAT1, NABP1, HOMER1, SNN, GCA, NFKB2, BHLHE40, CARS1, PSMD10, TEX11, TMED7, RNF130, SMAP2, MESD, WDFY2, LRRC59, FABP3, TMX2, CBL, SHISA5,
PON2, TMEM168, ERLEC1, AZIN2, NUPR1, SDC4, VDAC2, TIFAB, MOCS1, GALNT7, ZMPSTE24, HSD17B12, AIG1, ABCE1, ACTR2, SAMD8, CMKLR1, SLAMF9, ATP5MJ, CCDC88A, TUBA1B, MIA2, TLE4, CEPT1, MAX,
PWP1, ENPP4, SYK, MICAL2, CMTR1, IGF1, ISG15, LY6E, TOR1AIP1, CEBPG, MRPL27, CLK4, STAT1, RIOX2, TNC, PTP4A2, HTRA1, TNFRSF21, SLC33A1, ATP5MC3, HYOU1, PLA2G7, STIM2, RNPEP, HMGCS1,
PCNA, NUB1, AFF1, IFNGR2, USP18, OSTN, KGD4, SP100, ACP3, MAJIN, ARID5A, ETF1, DEK, FLT1, CCNG1, SNRPA1, PTPRE, RNF181, PSMB9, SAMHD1, GBA1, SND1, GPR68, TM9SF2, DENND3,
TIPE3, MLLT6, IFIT2, AIDA, GAPDH, LRRC8C, MCOLN2, PTPRJ, IGFBP5, UBE2D3, DCK, TMCC3, LGALS3BP, GRK3, ST8SIA1, ODC1, SLC25A37, BIRC2, MITF, RNF19B, P2RY1, ABCA1, CALM2, GGTA1, SLC39A12,
TMEM268, ETV3, FLRT3, RAB11FIP4, HLX, LAD1, ELOVL1, CYB5B, DHCR7, ALAS1, CLDN11, DUSP4, PSMA1, RPIA, CLEC4E, IFNAR1, SLC49A3, MAPKAPK3, OCIAD1, SLC9D1, DGAT2, NLRC5, GATM, CRYZL1, GALNT1,
ABHD17C, TMED2, LAP3, BLTP3A, IGF2BP1, ATP5MG, ITFG1, TPM3, PAG1, UBA7, PRPS1, RPL29, CD320, OXCT1, CAPG, ZC3H12A, SOCS1, UQCRC2, AIFM2, ASAP1, ATP13A1, PTGS1, TRAPPC14, SLC48A1, HFE,
LACTB, ANP32B, CFAP161, CLIC4, ANXA1, IFI35, RBIS, RHBDD1, TSPAN5, HDGF, DOCK10, LRPAP1, COX7B, USP14, ATP5PB, MS4A8, NRP2, ACSS1, KARS1, INPP5A, PNP, TFRC, TLR1, LRRC8B, SH3KBP1,
PECAM1, IRF4, FPR1, AGTRAP, BLOC1S6, NDUFA5, GPR26, MMP13, SLC25A32, RXRA, TREML2, MMP14, KDM7A, IAH1, PSMB3, USP12, PNPT1, PHYHIP, LARP1, TMEM179B, WSB2, BBIP1, RELB, FMNL2, CSF3R,
ETS2, PLEKHA1, MCUR1, PPARGC1B, DNAJC10, CYC1, RPRD1A, PLAAT3, EHD4, EDEM2, HSD17B7, YWHAZ, DENND1B, ISG20, TMEM123, CIAO2A, TINAGL1, CANX, MTHFD2, HLA-DMA, PRDX5, STIP1, IFI27L2, CISH, CSNK1A1,
NT5C3A, RNF213, SLC36A4, MRPL3, ITGA1, ASAH2, AOAH, CMPK2, MMD, HCK, PPM1N, TUBB, ZBTB18, ITGB8, CS, ZDHHC21, BAZ1A, MACIR, GCLM, GLRX, ST7, GOLIM4, EVL, FABP5, FAM20B,
HSPD1, OGFR, CTNNB1, TMEM165, CA13, TNIP3, C6orf89, TLR3, KCNAB1, PSMA2, MLXIP, ATP6V0C, CLN5, PFKFB3, TLR8, SLC13A3, TRAF5, MACROH2A1, LRRC32, PLXNA1, PKDCC, CD9, FILIP1L, RALGDS, IDH3A,
ACOD1, SRGN, LPXN, BAG1, IRF7, DHRS3, MARS1, ADAM17, CFB, PIM1, MAN1A1, ZC3H12C, MR1, IGF2R, FDPS, MTDH, PIK3R6, HLA-DQA1, MS4A14, M6PR, TGM2, SAV1, TREX1, IL1A, IL12RB1,
KIF2A, SUCLG1, PILRA, CD274, PPP1CA, MAFB, SESTD1, JUN, PCDH7, SDHA, NIPA2, IL27RA, HSPA4L, IL7, FPR2, RNASET2, ATG4A, SLC25A25, SECISBP2L, NAMPT, C10orf143, CACNB4, PLGRKT, TUSC3, CEMIP2,
DCSTAMP, CHORDC1, NDUFV2, PDIA6, RECQL, RPE, CD47, PTPN2, CLIC5, PRKAR2B, PDIA4, TRIP4, REL, VASP, POLR2G, MYL12B, PDP1, NSDHL, VDAC1, DNAJC3, COMMD3, MINK1, AHRR, PHYHD1, TLR6,
SDCBP, SGK1, ATP1B3, SEMA4A, CASP7, RPS6KA3, MRGPRE, SRGAP2, SLC66A3, VPS54, ILK, TMEM62, PPARG, TTC27, ASNS, GPR85, GNS, IL21R, GM2A, NOS2, PTGS2, CLPTM1L, GART, ARL1, ADAM10,
ECHS1, PALS2, MPHOSPH10, TRIM36, PSMA4, TMEM176A, EFHD2, HMMR, SLC6A13, SRC, FRMD4A, SMC6, SOCS3, F2R, TAGAP, IGF2BP2, RAB5C, ERAP1, GDF3, NMI, ANKRD40, PSME1, ARHGEF3, SLC7A2, ATF5,
DUT, F10, KLF4, GLMP, ACP2, SMG5, OAS3, TMEM68, GRINA, VAMP8, PDZD11, SEPTIN11, HTRA4, SNX16, HMGN2, TMEM67, MX1, SUMO3, TM2D2, EGR2, STT3B, HSPE1, EDNRB, PLEKHF2, MTPN,
NUDCD1, RAPH1, NDUFB5, HNRNPLL, NUDT9, SELENOT, NLN, FAM20C, STUM, PCBP1, GEMIN4, AP2M1, GTF3C6, SLC35B1, RHBDF2, ITGAL, TRIM21, PI4KA, TGFBI, HSPA4, ENDOD1, SLC44A1, ITGAX, ELOVL5, RAP1B,
PSMD14, AARS1, NFKB1, LAPTM4A, CEACAM19, RNF128, LST1, TMEFF1, ISCU, SDHD, PLA2G4A, IFRD1, CYSLTR2, TUBG1, RAPGEF2, RGL1, LY75, ATP6V0A1, TNFRSF11B, GPR108, BNIP3L, FCHSD2, PITPNA, NCSTN, KPNA4,
PLXND1, HAUS8, IL36R, HTR2A, MCEMP1, DLAT, ADIPOQ, RSAD2, CDKN1A, FOSL2, RHOA, TIMP1, TMA16, PIGN, PPA1, TMCO4, ERP44, SNX10, DHX15, CKAP4, CD1D, ZUP1, CD83, COX6B1, TCP1,
ANO6, PLA2G15, NFKBIA, CAPZB, CATSPERG, VHL, PRDX1, ATP6AP2, EML4, NDUFA10, UBL3, BEX2, COA5, ERRFI1, ZNF703, CHCHD1, VCAM1, SNRPD3, CYP1B1, CREB5, RYR1, ITGAM, DHX29, CTSZ, SLC12A4,
C9orf43, METTL27, TPST1, CCL24, COPZ1, DRAM1, SLC26A1, SH3GLB1, ZDHHC5, SLC27A6, CD44, ATP2B1, PTP4A1, PIGK, MOCS2, DMXL1, HSPA9, PTGES3, MRPL45, PGAP1, MGAT1, SLC7A11, BATF3, SLAMF8, GNG11,
HMGN1, CD63, ALDH1B1, CTSO, FUBP1, TRAF3, ZCCHC2, MOB3B, CCL5, HELZ2, NAA20, MAPK9, PRRG1, SDC1, HK3, MRGPRG, ARL15, COL6A5, ACO2, PHGDH, TNFAIP3, NAA25, ATRNL1, DYNLL1, TNFAIP8,
DNAJA1, FKBP15, SSR2, C21orf91, OLR1, APP, ARHGAP25, MAFF, RRBP1, CST7, FABP7

Decreased expression (1454):
PAIP2, NECTIN1, FLVCR1, NPTN, PEA15, CERS5, PRKN, UHRF2, CCDC9, BIN1, ORAI1, APOBR, IZUMO4, DRG1, MAN2B1, NCF1, NELFCD, EEIG1, OPHN1, LTF, NCAPG2, PHKA1, CDK14, AMPD3, HS6ST1,
VPS13A, SLC29A1, PRKACB, RGS14, RO60, ITM2B, B4GALT4, CDC42BPG, MYCBP2, KIF21B, NHERF1, CMBL, SLCO4A1, TMEM120A, TMX4, NDRG4, SYNE1, VPS39, HPGDS, ELAPOR2, OTULIN, PLCB3, CFAP92, WNK1, SLC38A1,
MAF1, RABEP2, NFRKB, MOB2, PKD2, P3H3, ARHGAP26, EEF2K, PER1, TREM2, NT5DC2, RNASE4, GPR137B, TCP11L2, IMPDH1, FAM168B, MAP3K20, DUSP1, HSF4, AHNAK, ADRA1D, ATOSA, PRUNE1, ACBD5, BCL6,
BMPR1A, USP49, FNBP1L, TK2, PTK2B, RPS29, XPR1, MICAL1, CDC42BPA, RALGPS2, CCND3, MPP1, PHF1, NOL4L, PRTN3, GADD45A, FBXL4, PIK3CG, BLTP2, ABCA9, MUC2, SMS, RAB31, C1QC, SSH3,
CEP170B, RAP2A, WDR6, LZTR1, OAZ2, CAMK1, RABGGTA, SUSD1, KIAA0513, TP53INP2, POR, EPB41, S100A11, ATP6V1C1, COLEC12, ZFTA, RND2, NLRC3, RGL2, MAP3K3, EMP2, GAS7, PKM, MAML3, FRAT1,
DNAAF9, IQGAP1, CERS4, TRIM8, LAT2, PIK3CD, TNIP2, LGALS1, RABGAP1L, ARFGEF3, SELENON, CSNK1E, ZZEF1, ZAN, ANKH, DGKD, ELL, SLC27A1, SMOX, KBTBD2, BAG3, FOXRED2, TSC22D1, HPGD, CGREF1,
MYH9, PIK3AP1, ADGRE5, MID1IP1, FLCN, DGKQ, STX1A, RELL1, LASP1, AP1B1, MFSD6, WDR7, NPDC1, ZCCHC24, EEF1A2, CTBP2, MMP11, KIFC3, RPS7, RC3H1, ECE1, ADRB2, LIMA1, TBC1D2, KLHL24,
PLEC, HPRT1, DGKH, ABL1, LYL1, HAVCR2, SORBS3, IL17RA, CGN, CLASRP, FRY, FNIP2, CPNE2, ARRDC1, TASL, FNTA, APBB2, FBXO28, DBP, APBB3, SELENOM, ASXL1, DAB2, SPACA6, LY6G6D,
BCL2L1, DUSP5, LYSMD3, RMDN1, ITPKB, WDR45, KRAS, LCN2, CD37, SNAP47, S100PBP, CERS2, NCOA3, RPL3, ZFYVE1, CD24, CRIP1, TPCN1, PDK1, PHKA2, DYNC2LI1, DLG4, MAMLD1, VEGFB, ULK2,
SERINC5, NCKIPSD, CCPG1, RALGPS1, GSN, KIAA1217, IP6K1, MADD, EVI2B, ITGAV, SPRED3, HSDL1, SPATS2, PDE5A, NPTX1, CLIP2, MCTP1, EEF2, ADIPOR1, APLP2, NCEH1, MDFIC, TMEM135, GDI1, SIPA1,
LGMN, ATG2A, RGSL1, NPY, RNF169, EPB41L1, RACGAP1, PIAS3, SLC46A1, CDK18, ENC1, AGO2, FMO5, SHC2, TM6SF1, STK10, GALNT12, ANKRD44, MAP1LC3B, POMK, SV2A, APOBEC1, FBXO21, H1-0, RGS11,
ELF2, AHDC1, ITGB3, ATP11A, SNAP23, SFMBT1, FBXO32, SUOX, MAGED1, DOCK6, OSER1, CCND1, RPS14, FXYD5, KANK3, PLD2, SCARB1, PER2, LAMC1, TRERF1, MARCHF9, NAV2, E2F2, MXI1, NEMP2,
HEATR5A, SLIT3, SPHK2, DHX32, RRAGC, CORO1C, LRP8, MPRIP, RABAC1, DUSP3, EIF5A2, YPEL3, CDC42BPB, CD14, ZNF664, GOLGB1, DEPDC7, FOS, ARMCX2, JUP, TTC3, TNFSF12, HGSNAT, ARAP3, BEX3,
ATP6V1A, POU2F2, PALM, BSN, UBR5, DOK4, KLHL6, SIRT2, TMEM273, LRIG1, PPP6R2, PCYT2, C5AR1, DAG1, MACO1, TNRC18, FCHSD1, TAOK3, CELF3, SEMA4D, PLPPR3, TSC22D4, CLEC4D, SLC41A1, TBL1XR1,
CXCR4, SLC37A2, BACH2, ANKRD50, TAL1, TRRAP, PGM2L1, EDIL3, ABHD15, RPL22L1, MPO, C1QB, RBM3, STARD9, ANXA5, GNA12, AGO4, MACF1, CUEDC1, B4GALT1, CFP, PPP1R13B, GLUD1, RAMAC, SLC35E4,
IFFO1, ARHGEF6, MAP3K1, S100A8, NELFB, NES, TMEM271, PCGF2, LANCL2, ZNF408, ITGA9, NANOS1, CCDC22, KIF19, SPART, GAS2L1, DOP1B, MAP3K9, ALOX5AP, ACAP1, RAB7B, S1PR1, KLF3, LAPTM5, EFCC1,
KCNJ10, CD5L, NFAT5, RTN4, NR1D1, KLC1, PRKCH, FNDC9, WWC2, S100A10, NYNRIN, FCGRT, ANAPC2, CPE, SLC43A2, ARMC2, AACS, CD109, TRIM35, NAA80, UBN1, RRAGA, CORO1A, CCR2, SLC4A2,
TLR7, GPR34, SCN3B, CARD11, TMEM71, XYLT1, INF2, NKIRAS2, FOXO3, TAOK2, GLUL, BBS7, SLCO2B1, ATXN1, ARHGAP45, KMT5C, SPECC1, SUCLG2, NEURL2, PMP22, FGFRL1, SLC40A1, MPZL1, TAF9B, MAF,
NEDD4L, NDNF, MOCOS, ZNF367, GABBR2, RPL18A, TRIM47, SPTSSA, SNX29, RALA, TEF, NEK2, KIF23, EDEM1, DVL2, EMILIN2, ARHGEF11, LPIN2, APOC2, DOCK8, ZDHHC8, NIPAL3, LATS2, MYLIP, FOLR2,
KITLG, NHSL2, RRAD, SHH, SOD1, SLC26A11, TCAF1, FOXO4, NBEAL1, ZDHHC14, RPL9, TRIM62, PLEKHA5, MOB3A, VOPP1, KLF2, MPG, CBX6, ZBTB4, MYO1E, FGF11, PFKL, FLNB, LRATD2, RUBCN,
TNS1, KCNN4, PCYT1B, WIPI2, CTSG, CTNNA1, LPCAT4, KMT2D, PTAFR, CD81, SLC39A8, PBX1, EPHX1, ICA1, LRRFIP1, PDZK1IP1, SEZ6L2, PLCB2, KIF1B, SERINC3, VCL, TNFSF14, ARHGAP23, CALHM2, TNFRSF11A,
KANK2, PSD4, PCTP, AP1S2, CYP27A1, WIPF1, RNH1, RDH10, OLFM4, MCL1, LYST, FGD4, GNG2, SGSH, GDPD5, MAP6, HILPDA, RASGRP2, ABCB1, KIAA0753, FBXW4, IVNS1ABP, TMEM255A, LIMD2, RANBP10,
FNBP1, FGD3, SCAMP5, TPRG1L, TCTN1, OSBPL8, FAM53C, TSPAN32, ARHGAP19, CSGALNACT2, PARP1, EPB41L5, ULK1, RASSF2, SCCPDH, CAMK1D, RHOV, CRY1, FCN1, SIK1, RBM38, DTX3, NBR1, CNNM3, ARMCX1,
TPI1, VIM, HIP1, TECPR1, LAMA3, PCNT, NFIC, COL23A1, ERP29, PRRC2B, CTSD, CDT1, NCKAP1L, MRPS6, ITPR3, DOCK11, ZCCHC14, IER2, SRGAP3, ATRN, SMAD3, BRF1, KIF3A, ARHGEF7, STBD1,
ANG, SPATA2L, GAS6, MED22, ARL2BP, AMOT, TLE6, PIEZO1, CACNA1B, NOCT, ATP2A3, NLGN2, FRAT2, SAP25, AMDHD2, SLC12A6, TPBGL, FBXO10, DIP2A, SEPTIN8, HNRNPA3, KIDINS220, LSR, CLK1, C19orf47,
CARMIL1, DBNDD2, SAMD4A, RAB8B, GKAP1, ARHGAP27, GPSM1, SH3BP5L, SIDT2, ZBTB16, MGST3, POLD4, UAP1L1, PTOV1, TMEM150B, RETREG1, TMEM154, RNF13, HDGFL3, DKK2, RPLP0, RASGRP3, MIXL1, ADAM15, NAP1L1,
IGF1R, SLC7A4, KDM5B, SCRIB, EEF1A1, CPEB3, MYO10, KRABD3, CTDSP2, FCRL2, ARMCX6, DDX6, L3MBTL3, ALDH2, SACK1F, DUSP8, TESK1, HERC3, SLC6A6, SNTB2, MTSS1, ASPH, DPPA3, TFDP2, RPLP1,
TRPT1, TGFBR1, IL10RA, SLC66A2, KIAA1671, S100A4, LRP5, ARL11, DENND5A, ADCY7, ARHGAP24, C5orf34, ANKRD37, CACNA1A, GBA2, AFDN, SHISA9, EPN2, SLC16A3, PKN1, TUBA1A, C3AR1, RUSC2, BCR, BNIP3,
AP1S3, PYURF, MTMR11, WDR81, DUSP16, HDAC7, CAP1, CYB5R1, FXYD2, F13A1, MSRB2, ANKS6, CXCR3, STK11IP, MTCL2, NDRG1, ABL2, BTG2, RPS5, PSEN2, GIGYF1, CRY2, CLEC12A, CAPN2, SPRYD7,
GALNT9, RAPGEF5, SQSTM1, RTTN, PEAK1, ZNF652, RGS1, WDR62, MBP, SLC12A9, SIPA1L1, ADAMTSL5, GPRC5B, TRIM25, SLC46A3, ATOSB, PADI4, SMPD3, NRP1, SLC9A9, GPRASP3, ATP13A2, PTPN18, CAMKK2, LRSAM1,
BBS10, ABCA13, ZNF704, FOXK1, KHK, ZER1, NNT, SPAG9, KIAA0040, RETREG3, ACTG1, RPGRIP1, NFKBIZ, MYO7A, TIPE2, SMAGP, HEXIM1, B3GNT8, RNF44, DENND2C, SLC8B1, PARP4, SH3BP1, B3GNT3, TBKBP1,
OSGIN1, RALGAPA2, JMJD1C, FBXL20, TLE3, HECA, AMIGO1, CTTNBP2NL, RPL13A, RAB39A, MTMR3, LRP1, GNPDA1, LCP1, CDC42EP3, SLC35F5, SLC24A3, RPS3, ARHGAP30, ADAM19, ZSWIM8, UNC119, AFAP1, CENPA, NAB1,
SH3PXD2A, NKAIN1, HDAC9, PLAUR, CASTOR2, TCHP, RGS18, STK38, GGN, STAB1, MICALL1, CAB39, PCK2, AFF4, C1orf198, STAT6, SSBP3, ABHD12, ARHGEF10L, KIT, ZBTB42, ADSS1, ZRANB3, SH2D3C, RILPL1,
CKB, TOB1, CCM2, ZBTB20, TMEM65, LBR, CITED2, RPL10A, SYNE3, FHIP2B, VSIR, STARD8, MTA3, IL16, PLPP2, SFT2D1, HMGA2, TMEM63B, GPR146, FBXL2, RIC8A, RNASEL, PMM1, DOK3, AGPAT2,
MEF2C, INPP4A, MAPK11, FAM131A, EYA4, FAU, EPN1, ANK2, ZNF467, PAQR7, ASB10, EGLN3, SLC45A4, BCORL1, MED12, ANKRD13B, TP53BP2, ARNT, ABI2, TRIQK, WDFY4, MUC6, SLC25A27, WWP1, STK17B,
PGAP6, TRIP10, PCMTD2, RGS2, FAM177A1, CERCAM, CTSB, STMP1, CASTOR1, FBLIM1, IGFBP4, CDIP1, JMY, PLEKHM2, NCKAP5L, RAB6B, TJP3, XPO6, KIF16B, TSPAN4, VEZF1, S100A9, RAB11FIP5, MSRA, DDX3X,
WDTC1, TUFT1, C22orf23, RPS15, RPS21, SMARCA2, HNRNPH1, DUSP7, IVD, DOK2, PDE1C, TMOD1, PPP1R13L, CD28, ASRGL1, NAB2, RBFOX2, ABCC2, FEM1C, USE1, TGFBR2, UTRN, EHBP1L1, ZNF710, PTPN23,
EIF4G3, FHOD1, DDI2, PPT1, RASGEF1A, NDUFAF7, WDFY3, FGD2, SPP1, PLOD2, APBB1IP, SRPK3, INPP1, CDCA7, MAN1C1, OXSR1, SYNJ2, SLC2A3, PRKD3, PLCD3, L1CAM, UNC119B, RCBTB2, BAHCC1, PLXNC1,
EID1, PACSIN2, CUL7, UAP1, ALDOC, ZNF395, PRKRA, SESN1, MBNL1, FHL3, VIPAS39, NYAP1, TEC, PRMT2IP, NFATC2, CYTH4, MAP3K11, ATF6, ABCA5, CERK, KIFC2, ITGB7, WSB1, SULT1A1, RAB3GAP2,
ARAP2, QPCT, SFI1, CD93, SELENOK, LIMK2, EIF4B, TANC1, ZNF217, DEPDC1B, ELK3, TXNIP, ZNF7, FAM107B, CPEB4, VAMP5, RPS28, FBLN5, PRC1, IL1RN, SSH2, FCHO1, STAP1, GMIP, LDB1,
SLC15A4, THSD1, DOT1L, AFAP1L1, STK25, CD300A, ADAM8, TLN1, RGCC, TMEM191C, ALS2CL, SLC20A1, KCNJ2, DUSP9, FMNL1, LMTK1, MARVELD1, ELMO1, CELA1, CHD3, PCP4L1, SFXN3, HSPA2, ARHGAP18, FRMD8,
ST8SIA4, FAM193B, STEAP3, UBALD1, GGA3, PFKM, MMP27, INTS6L, ATP1A3, ADGRG6, CCDC152, TTYH3, PLXNB2, TBC1D4, FLI1, LYPLAL1, LFNG, TET3, IDUA, ACSL3, B4GALT6, DNASE1L1, NEURL3, RAB34, FUCA1,
HYAL1, OAZ1, ANAPC15, LNPEP, TBC1D24, RAPSN, RASGRP4, CAPN11, CTSF, SYNGAP1, FAAP20, NRCAM, DVL1, CIPC, GRAMD4, NHSL3, PLS3, MAST3, CYP2S1, PTPRA, RNF41, PKD1, HHEX, EIF4EBP2, WDR26,
RAF1, INPPL1, SMIM14, RAPGEF6, LIFR, MSL3, CADM1, MINDY1, POU6F1, IGFLR1, CMTM4, PDXK, ALDH9A1, FGFR1, DYNLL2, MAP3K12, GRK6, DACH1, PEX5, CUL9, PCNX3, SUSD3, CALCOCO1, PDGFB, KDM3A,
PLP2, NF2, RYBP, PNPLA1, ENTREP3, IRF8, CPNE8, LPAR5, CAV1, ATP8B2, KCNAB2, ENO2, LENG8, MEX3B, ZFP36L2, PDLIM5, TCF12, LMO2, WASF2, ZNF687, SH3BP5, SULF2, NAV1, TOM1L2, PLXNA2,
ZFAND2A, TNS4, FURIN, CCNG2, ARHGAP9, STK26, SH3BGRL2, CHST11, SHC4, BASP1, C5AR2, CDKN1B, APRT, NUMB, CYFIP2, DNER, RAPGEF1, LETM2, SLC44A2, APOE, PPM1E, CEP131, RPL10, ABCC3, WNT9A,
SLC18B1, SWAP70, CD53, GRHL3, NATD1, SEL1L3, SOCS6, TRIM16, FAM171A1, TAF9, CHTF8, RERE, OTULINL, RB1CC1, RPS6KA5, NIBAN1, CD33, PTPN22, FTL, BDH1, GNG4, ARID3B, MKNK2, ATG9B, PLAGL1,
ACAP3, SNRNP70, TRPM4, SERAC1, GYG1, HTR2B, TOX2, PRR33, DGKA, NDRG2, FSD1L, HBP1, XYLT2, BCL9L, CADPS, PLEKHG3, PEDS1, MEF2D, TCN2, RPS6KA2, COL4A5, GOLGA4, NRBP2, RASSF5, AGAP3,
PATZ1, PID1, SELENOW, SNX33, IQGAP2, DDX11, MAP4K2, DGKZ, STMN1, TMEM263, CACUL1, ALCAM, CCDC82, LDAF1, KDM2B, ALPK2, RHOBTB1, SNTA1, CEP250, AGMO, LDLRAP1, NR4A1, CLN6, BBS2, PALM2AKAP2,
RAMP1, TMED8, UACA, NUMA1, PTCHD1, STAT4, SMIM3, POLR2A, PADI2, CMTM6, TTC17, VILL, ANKRD33B, PHF8, SRSF5, AKT1, SRRM2, MYADM, EZH1, HDAC6, NBEAL2, GPRC5C, CBX7, PCCB, SELENOP,
AHNAK2, SLC6A8, PDE1B, PTPRS, SCMH1, ARHGAP15, LSP1, DNAJB14, PYROXD2, SLC24A5, ARRB2, RAB40C, MTURN, APPL2, SNCAIP, FAM111A, CHD5, PLEKHH2, PLSCR4, PACS2, ANLN, HELZ, CACFD1, AHSA1, ARHGAP17,
IFNGR1, DYRK1B, ATP8B4, RARA, ARMCX3, PPOX, PDCD4, LIMS2, ANKRD28, GPR162, MXD4, PIK3R5, DNMBP, BMF, MROH1, ATG101, GRAMD1B, PACRG, ALOX5, LMBR1L, FOSB, NOTCH2, FMNL3, PDE8A, VSIG10L,
ASPNAT, CARD19, PWWP3A, LARS2, ERO1B, UBE2H, ENGASE, PER3, ABTB1, GPR183, MAPK7, CFH, DDAH2, ADAMTS10, CHKB, CDC42EP4, C1orf21, PIANP, PSPC1, SH3BP2, MAP3K5, DCAF6, SEC11C, TSPAN7, ANXA2,
STAC2, DENND1C, FRMD6, SORL1, KHNYN, CREBRF, FBXW9, FASN, FOXP1, TYROBP, TNFRSF1A, RPLP2, ZFAND6, P4HA2, NXPE4, MAN2A2, RALBP1, TRIO, RORA, SLC38A2, ZDHHC23, DYNC1I2, HS3ST1, EIF5, ABCC1,
PITPNC1, ANXA11, PINK1, RPL37A, SPRY2, SEMA6C, PLEKHM3, MAOA, MAGED2, CPED1, MYO5A, PLTP, ADK, ARHGAP22, DEGS1, VPS13C, SLC25A23, VEGFA, MKNK1, PYGB, ITGA6, SNX27, ADAMTS1, PRMT2, CNKSR3,
MFNG, NDST1, CRACR2B, KANSL1, SASH1, MEIS3, DAP, FNDC3B, BLMH, THBD, ZC3H12D, S100A6, CPNE1, MTNR1B, CDK6, MGAT5, PSD3, CPEB2, SPTAN1, PYGL, ZFYVE9, IL6R, RHOD, TBC1D17, UBXN7,
CHN2, EFR3B, RNF150, OTUD7B, FSIP1, WDFY1, MYO1B, TPD52, SOX4, RAB4A, CLSTN1, PPP1R12C, CAV2, ARPC3, EMP1, RPS26, GIT1, ETS1, BEND4, SH2B3, EVI2A, MAP1S, C1QTNF6, SLC5A3, PLOD1,
ZFYVE28, TGFBR3, ATG16L2, CLN8, CENPF, CGNL1, RSPH9, LRCH4, GAN, VASH2, CDC14B, RPL23, INPP5D, CALCRL, RTL5, RGS10, CASKIN2, CDK15, RPS9, REPS2, CAVIN1, ANKRD13D, CUX1, HMGCL, SNX30,
SYNGR1, PACS1, HIPK1, KIF13B

Gene set: GSE147943_2_v_3_cited2_mouse
wild type control strain c57bl/6 bmdms age postnatal week 10 vs cited2 ko il4 strain c57bl/6 bmdms age postnatal week 10 (RummaGEO, )
Study: GSE147943
Link: https://rummageo.com/term-search?q=GSE147943
